Organism: Homo sapiens
Source: Harmonizome dataset Tahoe Therapeutics Tahoe 100M Perturbation Atlas
Set type: drug perturbation
Association: gene-drug perturbation associations by differential expression of gene following drug perturbation
Measurement: gene expression by RNA-seq

Increased expression (100):
MDM2, GDF15, PTPRR, RNF213, ARL6IP1, YBX3, RPS2, TXNRD1, RPL4, MUC13, LGR5, FAT1, TPI1, HSPA8, HLA-E, PRRC2C, POLR2A, HLA-B, FTH1, TAX1BP1, ARL15, NAP1L1, SHROOM3, GCC2, TNFRSF10B,
PTPRG, RESF1, IFIT3, UBR1, NAMPT, CANX, SLC38A1, RPS12, HSP90AB1, NPM1, DDB2, TENT5A, PPP1R15A, TRIM56, MLEC, BMPR2, HLA-A, H1-0, RBBP6, TPM3, HSPA5, PRAG1, UGT1A6, PRPF40A, RPS27L,
PRRC2B, SOX4, REV3L, XPC, POLH, CCNG1, EEA1, NFE2L1, DDX5, OAS3, SINHCAF, WWC1, RFX3, FOXC1, KIF5B, TMTC2, CLIP1, SOX9, FBXO32, BCL6, IKBIP, TAF1D, ASCC3, GSTP1, IL6ST,
RB1CC1, TMF1, BZW1, CREBRF, BHLHE40, KDM3A, TIGAR, CCND2, RRBP1, DDX24, SQSTM1, GOLM2, IRF3, SLU7, SYAP1, NUCKS1, HADHA, RPL14, HSPA4, EFCAB14, EEF1A1, ARID1A, PTEN, BDP1, KDM5B

Decreased expression (100):
- TMSB10 (thymosin beta 10)
- RPLP1 (ribosomal protein lateral stalk subunit P1)
- RPL35A (ribosomal protein L35a)
- IL1RAPL1 (interleukin 1 receptor accessory protein like 1)
- FLNB (filamin B)
- INTS6 (integrator complex subunit 6)
- ACTG1 (actin gamma 1)
- RPL31 (ribosomal protein L31)
- RPL37A (ribosomal protein L37a)
- F3 (coagulation factor III, tissue factor)
- RPS23 (ribosomal protein S23)
- PDE4D (phosphodiesterase 4D)
- GMDS (GDP-mannose 4,6-dehydratase)
- RPL34 (ribosomal protein L34)
- RPS25 (ribosomal protein S25)
- ANXA2 (annexin A2)
- RPL23 (ribosomal protein L23)
- PTMA (prothymosin alpha)
- RPLP2 (ribosomal protein lateral stalk subunit P2)
- HNRNPA2B1 (heterogeneous nuclear ribonucleoprotein A2/B1)
- TPT1 (tumor protein, translationally-controlled 1)
- CALB1 (calbindin 1)
- LRRFIP1 (LRR binding FLII interacting protein 1)
- AKAP13 (A-kinase anchoring protein 13)
- RPS13 (ribosomal protein S13)
- RPL9 (ribosomal protein L9)
- RPS14 (ribosomal protein S14)
- ACTN4 (actinin alpha 4)
- RPLP0 (ribosomal protein lateral stalk subunit P0)
- HSP90AA1 (heat shock protein 90 alpha family class A member 1)
- POTEF (POTE ankyrin domain family member F)
- RPS6KA5 (ribosomal protein S6 kinase A5)
- RPL11 (ribosomal protein L11)
- EPS8 (EGFR pathway substrate 8, signaling adaptor)
- RPS27A (ribosomal protein S27a)
- RPS17 (ribosomal protein S17)
- LMO7 (LIM domain 7)
- DIAPH1 (diaphanous related formin 1)
- RPS8 (ribosomal protein S8)
- PKM (pyruvate kinase M1/2)
- RPS5 (ribosomal protein S5)
- CLDN4 (claudin 4)
- TBC1D8 (TBC1 domain family member 8)
- FBXO11 (F-box protein 11)
- MYO1E (myosin IE)
- MYO5B (myosin VB)
- PPP3CA (protein phosphatase 3 catalytic subunit alpha)
- FNDC3B (fibronectin type III domain containing 3B)
- RPS11 (ribosomal protein S11)
- S100A6 (S100 calcium binding protein A6)
- GPRC5A (G protein-coupled receptor class C group 5 member A)
- RPS24 (ribosomal protein S24)
- HMGA1 (high mobility group AT-hook 1)
- NPSR1 (neuropeptide S receptor 1)
- ARIH1 (ariadne RBR E3 ubiquitin protein ligase 1)
- PDLIM5 (PDZ and LIM domain 5)
- RPL27A (ribosomal protein L27a)
- SVIL (supervillin)
- ITGA6 (integrin subunit alpha 6)
- LAMA4 (laminin subunit alpha 4)
- SECISBP2 (SECIS binding protein 2)
- RPS29 (ribosomal protein S29)
- S100P (S100 calcium binding protein P)
- TPM1 (tropomyosin 1)
- RPS21 (ribosomal protein S21)
- RPL8 (ribosomal protein L8)
- MYH14 (myosin heavy chain 14)
- RPS16 (ribosomal protein S16)
- CTBP2 (C-terminal binding protein 2)
- TPM4 (tropomyosin 4)
- MPRIP (myosin phosphatase Rho interacting protein)
- TSPAN8 (tetraspanin 8)
- RPL7A (ribosomal protein L7a)
- CATSPERB (catsper channel auxiliary subunit beta)
- MSI2 (musashi RNA binding protein 2)
- HSPD1 (heat shock protein family D (Hsp60) member 1)
- UBE2H (ubiquitin conjugating enzyme E2 H)
- S100A10 (S100 calcium binding protein A10)
- ARHGAP26 (Rho GTPase activating protein 26)
- ZSWIM6 (zinc finger SWIM-type containing 6)
- ANXA11 (annexin A11)
- LDHA (lactate dehydrogenase A)
- MCU (mitochondrial calcium uniporter)
- RPS20 (ribosomal protein S20)
- RPL36 (ribosomal protein L36)
- PTPRK (protein tyrosine phosphatase receptor type K)
- RPS10 (ribosomal protein S10)
- PSD3 (pleckstrin and Sec7 domain containing 3)
- TBCA (tubulin folding cofactor A)
- RABGAP1L (RAB GTPase activating protein 1 like)
- PALLD (palladin, cytoskeletal associated protein)
- PERP (p53 apoptosis effector related to PMP22)
- PELI1 (pellino E3 ubiquitin protein ligase 1)
- VCL (vinculin)
- ESYT2 (extended synaptotagmin 2)
- RPL19 (ribosomal protein L19)
- PMEPA1 (prostate transmembrane protein, androgen induced 1)
- NCOR2 (nuclear receptor corepressor 2)
- ZCCHC7 (zinc finger CCHC-type containing 7)
- ATP5F1B (ATP synthase F1 subunit beta)

Gene list: Idarubicin (hydrochloride)_LoVo
Idarubicin (hydrochloride) perturbation in LoVo cell line (Tahoe Therapeutics)
